Experiment: POU2F2
Organism: Homo sapiens
Source: ChEA3 benchmark signatures
Content: genes that change after knockdown of a transcription factor in a lymphoblastoid line

Genes (600):
AAMP, ABHD14B, ACAD10, ACTMAP, ACYP1, ADCK1, ADD1, ADGRB1, ADISSP, AFG2B, AGK, ALCAM, ALDOB, ALG14, AMER1, ANGEL2, ANKRD10, AP1B1, AP4B1, APOBEC3C, APOL3, APPBP2, ARHGEF17, ARHGEF7, ARL2,
ARL6IP5, ASCC2, ASCL1, ASF1A, ATG7, ATP1A1, ATP5MF, ATP6AP2, ATP6V1D, ATP6V1E2, ATP8A1, AVPI1, B4GALT6, B9D1, B9D2, BBS4, BCL11A, BCO1, BEX4, BHLHE41, BIK, BIRC5, BMF, BNIP2, BTBD10,
BZW2, C16orf86, C19orf25, C5orf15, C6orf136, CALN1, CARS1, CASP3, CAV1, CBX4, CBY3, CCDC167, CCDC28A, CCHCR1, CCL5, CCNB1, CCNE2, CCR1, CCR2, CD86, CDC34, CDC42EP4, CDK14, CHEK2, CHM,
CHMP1A, CIAO2A, CIRSR, CISD1, CLDN12, CLN3, CLP1, CNOT1, COL9A2, COLQ, COPG1, COPRS, COQ2, COX20, CREB3, CSDE1, CTBP1, CTNS, CTSD, CTSH, CTSZ, CYB561D1, DACT1, DARS2, DCTN2,
DDX19B, DENND2D, DENR, DESI1, DGAT2, DHRS13, DHRS7B, DHRS9, DHX34, DHX38, DIAPH2, DKFZP586I1420, DNAJA2, DNAJB11, DNAJC14, DOCK10, DONSON, DRAM1, DSC2, DSCC1, DTYMK, DUS2, DUSP14, EAF2, EDNRB,
EEF1AKMT1, EFCAB3, EFHD2, EHD4, EIF2AK4, EIF3M, EIF4E3, EIF4EBP2, EIF5A, ELP3, EMILIN2, ENGASE, ENPP2, ENTPD1, EP300, EPS15L1, ETHE1, ETV7, EWSR1, EXOC5, EXOSC9, FAAP100, FAM174B, FAM221A, FANCB,
FAT1, FBXO6, FCRL2, FCRL5, FEM1C, FEZ1, FHOD1, FHOD3, FOXN2, FRS2, FRS3, FSD1L, GAL3ST4, GALK2, GALM, GAPT, GAS2, GBP2, GCHFR, GCN1, GEMIN4, GFOD2, GFRA2, GHITM, GIMAP6,
GIN1, GLE1, GLT8D1, GLUD1, GNAI2, GNAS, GOT1, GPR146, GPR153, GRK5, GRM2, GRPEL2, GSTTP2, H1-10, HABP4, HARS2, HAVCR2, HCK, HCN4, HDAC3, HDGF, HECTD1, HEPH, HEXIM2, HINT3,
HLA-DOB, HNF4G, HNRNPA1P10, HNRNPC, HNRNPLL, HPS6, HS3ST1, HSD17B7P2, HSPA14, ICAM3, IFFO1, IFI35, IGFBP4, IGFBPL1, IKZF1, IKZF2, IL1R2, IL2RG, IL5RA, ILDR1, IMP3, INO80D, INPP5A, INSM1, INTS11,
IQGAP1, IRX6, ISG15, ITPRIP, JPT1, JUN, JUNB, KANSL3, KCNN4, KCTD13, KHSRP, KIAA0319L, KIF11, KLF10, KLHL18, KLHL9, KNTC1, KRABD3, KRT10-AS1, L3MBTL4, LACTB, LAPTM5, LARP4, LAT2, LAX1,
LEP, LNX2, LOC401127, LOC644936, LRBA, LRIG2, LSP1, LTA, LY86, M6PR, MAML1, MAN1A1, MANBA, MAP3K8, MAPKAPK3, MARCKSL1, MARF1, MCM3AP, MGME1, MGST1, MILIP, MIPEP, MIR586, MIS18A, MKNK2,
MORC2, MORC2-AS1, MR1, MRE11, MRPL19, MRPL41, MRPL49, MRPS31, MTG1, MTHFD2, MTOR, MTRFR, MUM1, MX2, MXD4, MYB, MYO1E, MYRIP, NABP1, NAIF1, NAPA, NAPSB, NCAPG, NCBP1, NCK1,
NDUFAF5, NETO2, NEURL1B, NINJ2, NLRP7, NMT1, NOL6, NOP58, NR2C2AP, NSF, NSMCE3, NT5DC1, NUDT14, NUDT7, NUFIP2, NUP205, NUP43, OSBP, OSGEP, OXR1, P3H4, PAN2, PANK4, PARD3, PARP10,
PARP14, PAXIP1, PAXX, PCCB, PCDH18, PCDHA11, PCNP, PDCD2L, PDCD4, PDCL3, PDGFD, PDLIM1, PEA15, PGRMC1, PHIP, PIK3CB, PIK3CD, PIM2, PITPNM1, PITX1, PJA2, PLEK, PLEKHM2, PLTP, PLXNC1,
PMPCA, PNPLA2, POLA1, POLR3GL, PORCN, POU2AF1, POU2F2, PPDPF, PPIF, PPP1R8, PRC1, PRIM1, PRKCB, PRKCD, PRNP, PRPF18, PRPF31, PRPF8, PSENEN, PSMG3, PTAFR, PTGES2, PTGES3L-AARSD1, PTMS, PUS7L,
RAB11FIP1, RAD17, RAD50, RALGDS, RARS1, RASGRP3, RASSF6, RBCK1, RBPMS2, RECQL, RGCC, RGS16, RHBDD3, RHOB, RMDN1, RNF122, RNF123, RNF169, RNPS1, RPA3, RPL17, RPL34, RPS15, RRAS, RRAS2,
RRP7A, RSL1D1, S100A10, S100A4, SAMD9L, SASH1, SASH3, SCAP, SCNN1D, SDF2, SEC22A, SELENOW, SEMA4B, SENP1, SERPINE2, SETBP1, SETD1A, SGMS1, SH3BP1, SHC1, SHLD1, SHROOM3, SIGLEC10, SIL1, SIX3,
SIX5, SLA, SLAMF1, SLC12A2-DT, SLC12A8, SLC16A10, SLC25A15, SLC25A46, SLC2A11, SLC30A9, SLC35D2, SLC39A8, SLC41A3, SLC50A1, SLC5A10, SLC8A3, SLC8B1, SLC9A7, SMARCD1, SMCO4, SMU1, SNORA3B, SNRK, SNTB2, SNX4,
SOCS3, SOX9, SP2, SP3, SPAG6, SPARC, SPATA7, SPCS1, SPIN3, SPTLC1, SRPRA, SRRT, ST3GAL6, ST6GAL1, ST6GALNAC5, ST6GALNAC6, STAMBPL1, STARD3NL, STAT3, STEAP3, STK11, STRADA, STX17, STX17-AS1, STX4,
SUPT7L, SURF4, SYNCRIP, SYNJ2BP, TAFA4, TATDN3, TBC1D17, TBX15, TCEA2, TCEAL4, TCF4, TCFL5, TCP10L, TCTN3, TEDC2, TENT5A, TERF2IP, TESK1, TEX2, TFCP2, TFDP2, TGFBR3, TGM2, TGM5, THRAP3,
TIGD5, TIMM44, TIMP1, TIPE3, TLR10, TM9SF2, TMBIM4, TMCC3, TMEM116, TMEM132B, TMEM167A, TMEM185B, TMEM187, TMEM209, TNFRSF1B, TNFRSF9, TNS3, TOX2, TP53, TP63, TPCN2, TPGS2, TPRG1, TRAF3IP3, TRAFD1,
TRIM24, TRIM38, TRIM47, TRIM69, TRMT2B, TSLIG3C, TSPAN3, TSPAN31, TSPAN4, TST, TTC39C, TUBB6, TUT4, TWF2, TWSG1, UBE2E2, UBE2K, UBE2N, UBE2O, UBXN1, UBXN2A, UBXN2B, UGDH, UGGT1, UGT2B17,
UGT2B7, UHMK1, URI1, USP5, VAC14, VAMP3, VAV1, VCL, VMP1, VPREB3, VPS26C, VPS51, VSTM4, WDCP, WDFY1, WDR13, WDR18, WDR26, WDR6, WDR89, XBP1, XPO5, ZBTB20, ZBTB22, ZBTB32,
ZBTB33, ZBTB35, ZBTB38, ZBTB5, ZBTB7A, ZFX, ZIK1, ZMAT2, ZMIZ1, ZNF124, ZNF133, ZNF142, ZNF143, ZNF146, ZNF215, ZNF275, ZNF304, ZNF525, ZNF543, ZNF559, ZNF580, ZNF681, ZNF691, ZNF805, ZYG11B
